Organism: Homo sapiens
Source: Enrichr library LINCS L1000 Chem Pert
Set type: genes differentially expressed after treatment with a drug or compound
Resource: https://clue.io/

Up-regulated or higher (84):
ABCA1 ABHD2 ACTN1 AGTR1 AKAP12 ALDH1A2 ALDOB ASAP2 AXL BIK CCN1 CCN2 CD14 CD163 CD9 CLDN4 CLDND1 COLEC12 CSGALNACT1 CST1 DEGS1 DNAJC12 DNAJC6 DST DUSP10
DUSP6 ELK3 EMP1 ERBB3 F12 FCER1G FLNB GADD45B GATA3 GSN GSTZ1 H1-0 HADHA HOXA10 IGFBP1 IRS2 KCTD12 KLF9 KRT7 LDOC1 LGALS8 LPIN1 MAFF MAP1B MBNL1
MERTK MFAP5 MFNG MGLL MSN MTSS1 MVP NOS3 NR4A2 NT5E P4HTM PDK4 PDLIM5 PFKL PLAT PLCB1 PPP1R16B PRKCH RRS1 SERPINA3 SLC12A2 SORBS2 SPON2 SYNJ2 TACC1
TGFBR2 TM4SF1 TMPRSS3 TRIB2 TRPM4 VCL VNN1 WWP1 XIST

Down-regulated or lower (89):
S100A2, SNRNP25, MYBPC1, BIRC5, DDIT4, TAGLN, RFNG, AMZ2, F3, LUM, TUBB2A, KLK10, CDC20, OLFM1, HLA-DQA1, TYRP1, HMGN3, DCN, CETN2, DHRS2, GJA1, VSNL1, MREG, SLPI, SFTPB,
IL13RA2, SLC6A8, UBE2C, CPA3, ID1, WNT5A, PHGDH, CCNA2, DNMT3B, TUBA4A, GPM6B, DCXR, COL1A2, CHEK2, KLK11, STUB1, MSMO1, SERPINE2, CDC25A, H2AX, GAL, AURKA, CALML3, TTN, TFRC,
IDI1, DLK1, PLK1, SORL1, PTTG1, CA2, FABP5, SHB, MPZL2, NEBL, NDNF, DERA, CXCL14, PPP2R5E, SOWAHC, TMEM47, TRIB3, HILPDA, FABP7, PTPRZ1, KRT14, KRT5, FASN, CELSR1, IMPA2,
CXCL13, CD24, ABCD3, CDH1, JPT1, MYCBP, DDX3Y, COL3A1, SPARC, BEX1, NME4, SFTPA2, EZH2, SLC2A4RG

Gene set: LJP006 HEPG2 24H-AZD-8055-10
